# CPC006 PC3 24H-vorinostat-10.0

Organism: Homo sapiens
Source: Enrichr library LINCS L1000 Chem Pert
Set type: genes differentially expressed after treatment with a drug or compound
Resource: https://clue.io/

Up-regulated or higher (260):
ANGEL2, ADAR, IL1R1, HUS1, EMG1, NCR3, COL6A3, NAP1L1, KCNJ13, CEACAM1, ZNF821, CAPG, GHR, RIPOR1, CALU, NBR1, TRAP1, CBX1, IL6ST, PAGR1, NOP14-AS1, C2CD3, ALDH7A1, SRCAP, TLR5,
PGM1, GRK6, ISYNA1, EPB41L1, ARF3, AMDHD2, GCLC, NEUROG3, VCAM1, GABRA6, CA12, ACKR4, GNAI3, CAPN10, CDKN2A, WASHC3, ITPR1, MSX1, APIP, TAF7L, H2AZ2, FBXO24, DGCR8, TMEM184B, NABP1,
GYPA, TGFB2, GOLGA2, BNC2, FAM53C, STK10, JAG2, EFNB2, HDAC6, ADGRL4, GNL3L, CORO1A, MEAK7, CCKBR, ATP2B1, HFE, LITAF, ITGB4, EDA, DST, PROS1, AP1S1, BCL6, A4GALT, FBXL12,
PIN1P1, TCF21, ODR4, GOLGA1, AOX1, NPM1, AKR1C3, CA14, DCTD, CA4, EID1, MAP3K4, PNP, MEIS3P1, ARL4C, AHCYL2, RAB3GAP2, BHMT2, ARHGAP11A, ANK1, BAP1, ZNF813, AKR1C2, APMAP, CRH,
ST6GAL1, CCR9, MAP2K2, ACOT9, SLC2A6, GNAQ, DR1, ASAP1, RELB, YWHAE, CD58, ALDH3A2, CCDC86, EXOG, ASIP, LIMCH1, BCL7C, ENDOU, IGHM, FZD3, CA5BP1, DNASE1L3, AKAP8L, C2CD2L, DUSP22,
APOE, NCK1, ACO2, ELP3, ALDH1B1, DPT, HIGD1B, TMEM97, DNMT3L, CHRNA2, CYP11A1, EDDM3B, FN1, CTSB, L1CAM, TAF1A, HSP90AA1, ZNF91, MXI1, ARHGAP28, COPS8, DYRK2, BRCA2, AP1S2, OGDH,
THAP12, PPP6R1, WSB1, CXCL3, TCF20, DKK3, MTERF3, LAP3, ATXN10, GADD45A, NR2E3, RARB, PDE3B, ACLY, HLA-DRA, ASL, EI24, CCNA2, ADAM17, ETV2, TMEM230, ATP6V0A2, MRPL15, ZNF816, KCNJ1,
BMP15, SEPTIN6, ZNF814, ANKRA2, DPM3, ARID1A, KCTD14, INPP5B, HMGXB4, LHFPL6, LAMA3, FAM66D, ITGA2, CAMK2B, COPS7B, CORO1B, MPIG6B, CDK16, CREG1, PTPRC, EPS8L1, ZNF586, CBX3, CACNA1D, CDC14B,
PIP4K2A, C1QB, FAM182B, GTSE1, CCND2, DCAF11, CS, NUP188, ENPP1, ADIPOR1, NOX5, NEU2, NR3C1, DIO1, LINC00588, CCND1, MARF1, TFDP2, CHMP4A, C10orf95, CRISP1, CD2BP2, OGFRL1, FAM174C, ZNF862,
SLC5A6, CD300A, GTPBP8, CXCL5, STUM, RETREG2, ATP5PF, TCP11L1, FOSL2, LMF2, DHX38, CCNA1, EDEM3, GNAS, GRM1, FSD1, PVR, NOX4, GTF2E2, ZNF629, ARHGEF18, FZD9, FMO2, ELK1, CDK13,
C1QA, ARMC1, REX1BD, ATXN2L, PPP2R5D, DSTNP2, FSHB, MFF, TAF4, FEZ2

Down-regulated or lower (202):
AARS1, AASDHPPT, ABHD17A, ABHD6, ACTN4, ACTR2, ACTR5, ACVR1, ADAMTS9, ADCY1, ADCY2, ADGRE3, AGER, AJAP1, AKT3, ALDH3B1, ALMS1, ALX3, AMD1, AMH, ANKRD12, ANXA3, AP1M2, AP3D1, APPBP2,
ARFIP1, ARID4B, ARL3, ASGR1, ASMT, ATP2A3, ATP6V0B, ATP6V1A, ATRX, AURKA, AVPI1, B3GALT1, BAHD1, BBIP1, BBS4, BHLHE40, BIN1, BMP4, BMP7, BPHL, BRD4, BRF2, C7, CACNG2, CALML3,
CALY, CAMLG, CAPN3, CAPZA2, CASK, CASP10, CATSPERB, CBX3, CCHCR1, CCNB2, CD207, CD209, CD52, CD6, CD84, CDC27, CDHR5, CDK5RAP3, CDV3, CENPE, CGA, CHD3, CHL1, CHMP1B, CHRNA4,
CIAPIN1, CIRBP, CLEC7A, CLIC3, CLINT1, CNOT7, COL10A1, COL11A1, COMMD4, COMMD8, CROCC, CSPG5, CYP1A1, DBI, DCAF7, DCK, DCTN3, DDOST, DDX3X, DDX4, DDX43, DGKA, DIMT1, DIPK2B, DKK3,
DMAC2L, DSP, DTNA, DUSP4, DVL2, EED, EIF3M, EIF4G1, ELF4, EPB41L1, EPRS1, EXOSC2, EXOSC4, FBLN1, FBN1, FBXO11, FGFR2, FKBP1A, FOSL1, FOXG1, FPGT, FTSJ1, FZD1, GABRP, GAP43,
GAPDH, GDI2, GH1, GIPC1, GLOD4, GNA11, GNAT3, GORASP2, GPR161, GPRASP1, GRAMD1B, GRM4, GYPA, H2AC4, H3C8, HBEGF, HEATR1, HILPDA, HLA-DMA, HLF, HNRNPU, HOMER3, HS3ST3A1, IKBKE, IL1A,
KCNK15, KDELR2, KIF14, KNG1, KNL1, LINC00574, LINC01565, LYRM1, LYSET, MMP2, MNAT1, MVB12B, NENF, NIPSNAP1, NISCH, NUP133, OGFOD3, OXCT1, POLG2, PSMF1, PTPRK, RAB21, RBM23, RFX5, RITA1,
RLBP1, RPS6, RUVBL1, S100A13, SGF29, SH3BP5, SLC25A16, SLC25A46, SMAD3, SPTAN1, ST7, TACC2, TCIM, THAP11, TIMM9, TMCO1, TMEM267, TOP2A, TRAPPC6A, TSPAN3, TUBB6, UBE2L6, UGDH, USP7, UTP25,
VPS72, ZC2HC1C
